CPC006 COV644 6H-px12-30.0
Homo sapiens, Enrichr library LINCS L1000 Chem Pert

Set type: genes differentially expressed after treatment with a drug or compound
Resource: https://clue.io/

Up-regulated or higher (67):
ABCA5, ABR, ACOX1, ARFIP1, ARL2BP, ATP2A3, ATP6V0A1, ATP6V0E1, CCND2, COL4A3, COPZ1, CTSZ, DTNA, DYRK1B, EI24, ENDOU, FRZB, HAVCR1, HLTF, HUNK, HUS1, IMPG1, ITCH, ITPK1, KATNA1,
KCND3, KIF22, KLK13, KNG1, LOX, MAB21L1, MAP4K5, MELK, NALF1, NALF2, NEU2, NEUROG3, NFIB, NR3C1, NRAS, OXSR1, PGGT1B, PVALB, PVR, RAD50, RASA1, RINT1, RPAP3, SEC63, SH3BP5,
TCFL5, TRAK2, VPS26C, ZNF783, ZNF787, ZNF79, ZNF839, ZNF84, ZNHIT2, ZNHIT3, ZNHIT6, ZNRF4, ZP2, ZPBP, ZRSR2, ZSCAN12, ZYX

Down-regulated or lower (74):
- FBXO11 (F-box protein 11)
- ABHD17A (abhydrolase domain containing 17A, depalmitoylase)
- HNRNPH3 (heterogeneous nuclear ribonucleoprotein H3)
- GMDS (GDP-mannose 4,6-dehydratase)
- CHRNE (cholinergic receptor nicotinic epsilon subunit)
- ACOX3 (acyl-CoA oxidase 3, pristanoyl)
- CFAP410 (cilia and flagella associated protein 410)
- HNRNPH2 (heterogeneous nuclear ribonucleoprotein H2)
- ATP5MG (ATP synthase membrane subunit g)
- C11orf71 (chromosome 11 open reading frame 71)
- DUT (deoxyuridine triphosphatase)
- TP53 (tumor protein p53)
- DDX19A (DEAD-box helicase 19A)
- P2RY13 (purinergic receptor P2Y13)
- CORO1A (coronin 1A)
- CHKB (choline kinase beta)
- ANKRD10 (ankyrin repeat domain 10)
- ELAVL1 (ELAV like RNA binding protein 1)
- EMC8 (ER membrane protein complex subunit 8)
- CCL13 (C-C motif chemokine ligand 13)
- BECN1 (beclin 1)
- AK2 (adenylate kinase 2)
- TWF2 (twinfilin actin binding protein 2)
- ASGR2 (asialoglycoprotein receptor 2)
- AICDA (activation induced cytidine deaminase)
- BMP1 (bone morphogenetic protein 1)
- ATP2A3 (ATPase sarcoplasmic/endoplasmic reticulum Ca2+ transporting 3)
- MOG (myelin oligodendrocyte glycoprotein)
- LPAR2 (lysophosphatidic acid receptor 2)
- STMN1 (stathmin 1)
- DDR1 (discoidin domain receptor tyrosine kinase 1)
- CCL22 (C-C motif chemokine ligand 22)
- SMARCA4 (SWI/SNF related BAF chromatin remodeling complex subunit ATPase 4)
- CHIC2 (cysteine rich hydrophobic domain 2)
- ARID4B (AT-rich interaction domain 4B)
- ANGPT2 (angiopoietin 2)
- C2CD2 (C2 calcium dependent domain containing 2)
- H4C4 (H4 clustered histone 4)
- APOC4 (apolipoprotein C4)
- DNAH9 (dynein axonemal heavy chain 9)
- CDK10 (cyclin dependent kinase 10)
- COX5A (cytochrome c oxidase subunit 5A)
- EHD1 (EH domain containing 1)
- GGA1 (golgi associated, gamma adaptin ear containing, ARF binding protein 1)
- ECEL1 (endothelin converting enzyme like 1)
- MCOLN1 (mucolipin TRP cation channel 1)
- RNPS1 (RNA binding protein with serine rich domain 1)
- GPX3 (glutathione peroxidase 3)
- ALX1 (ALX homeobox 1)
- NPRL2 (NPR2 like, GATOR1 complex subunit)
- BTF3 (basic transcription factor 3)
- ABCF3 (ATP binding cassette subfamily F member 3)
- AP3S2 (adaptor related protein complex 3 subunit sigma 2)
- CNTLN (centlein)
- DUSP3 (dual specificity phosphatase 3)
- ACTB (actin beta)
- FFAR2 (free fatty acid receptor 2)
- ZNF274 (zinc finger protein 274)
- DMP1 (dentin matrix acidic phosphoprotein 1)
- CXCR1 (C-X-C motif chemokine receptor 1)
- PGM1 (phosphoglucomutase 1)
- CTR9 (CTR9 component of Paf1/RNA polymerase II complex)
- DEFB1 (defensin beta 1)
- XK (X-linked Kx blood group antigen, Kell and VPS13A binding protein)
- DDR2 (discoidin domain receptor tyrosine kinase 2)
- ASPN (asporin)
- GATA4 (GATA binding protein 4)
- BAMBI (BMP and activin membrane bound inhibitor)
- BABAM2 (BRISC and BRCA1 A complex member 2)
- BRCA2 (BRCA2 DNA repair associated)
- CPNE6 (copine 6)
- DENR (density regulated re-initiation and release factor)
- IGFBP3 (insulin like growth factor binding protein 3)
- CRYZ (crystallin zeta)
